GSE146687 2 V 5 ERIBULIN HUMAN
Homo sapiens, Enrichr library RummaGEO DrugPerturbations 2025

Study: GSE146687
Set type: genes differentially expressed after treatment with a drug or compound
Resource: https://rummageo.com/

Up-regulated or higher (1228):
ABCA1 ABCA10 ABCA12 ABCA13 ABCB1 ABHD4 ABTB2 ACAD11 ACAP1 ACAP3 ACCSL ACD ACER2 ACOT9 ACP2 ACTA2 ACYP2 ADAM12 ADAM17 ADAMTS17 ADCY8 ADGRG1 ADGRG7 ADGRL4 ADIPOR1
ADPRH ADPRHL1 ADTRP AEN AFF3 AFF4 AFTPH AHNAK2 AHR AKR1B15 ALDH1A3 ALLC ALOX12B ALOX5 ALOXE3 ALPK2 ALPK3 ALS2 AMN1 AMZ2 ANGPT4 ANK1 ANKK1 ANKRA2 ANKRD11
ANKRD37 ANKRD65 ANO2 ANXA1 ANXA3 ANXA4 AOX1 AP1S3 APBB3 APLF APLP1 APOBEC3B APOBEC3C APOBEC3H APOD AQP3 ARC AREG ARF4 ARFGEF2 ARG2 ARHGAP22 ARHGAP30 ARHGAP42 ARHGEF3
ARID3A ARID5B ARIH2 ARL14 ARL8B ARMCX3 ARNT2 ARRDC3 ARVCF ASCC3 ASPA ASTN2 ATAD2B ATF3 ATG4A ATOSA ATP2C2 ATP6V0A1 ATP6V0D1 ATP6V1A ATP6V1C1 ATP6V1E2 ATP6V1H ATXN7L1 B2M
B3GNT5 BACE1 BACH2 BAIAP2L1 BAK1 BAX BBC3 BCAN BCAS2 BCL11B BCL2L1 BCL2L13 BDKRB1 BDKRB2 BEND7 BEST1 BEX2 BHLHE41 BIRC2 BLNK BLOC1S2 BLOC1S6 BMP2 BNIP5 BPIFC
BRAF BRD4 BRIP1 BRSK1 BRSK2 BSDC1 BTBD10 BTBD19 BTC BTG2 BTG3 BTG4 BZW2 C10orf90 C12orf42 C12orf71 C15orf40 C1orf162 C1orf226 C2orf78 C3 C4A C4B C5orf22 C5orf34
C5orf46 C6orf141 C7orf57 CABYR CACNA1C CACNG1 CACNG3 CASP10 CASP3 CASP7 CASZ1 CATSPERD CATSPERG CAV2 CAVIN4 CC2D1B CCDC17 CCDC50 CCDC63 CCDC90B CCL26 CCL4 CCN4 CCNK CCNL1
CCR7 CCRL2 CD163L1 CD164L2 CD177 CD300A CD55 CD70 CD80 CDC42BPG CDC42EP3 CDH13 CDH20 CDH8 CDIP1 CDK5R2 CDPF1 CEACAM1 CEBPG CEL CELF2 CELSR3 CEMIP2 CENATAC CEP120
CEP295NL CEP76 CEP85L CES2 CES3 CFAP251 CFAP45 CFAP54 CFAP57 CFAP58 CFAP74 CFLAR CGB3 CGB5 CGB7 CHRNA2 CHRNA6 CIC CIMAP3 CLCA1 CLCA2 CLCN7 CLDN15 CLDN24 CLDN4
CLDN6 CLEC16A CLEC18B CLEC1B CLIC1 CLIC2 CLIC6 CLIP1 CLIP4 CLN8 CLTB CMBL CNN3 CNST CNTN1 CNTN2 CNTNAP4 COBLL1 COL11A2 COL12A1 COL17A1 COL5A3 COL7A1 COLEC11 CORO6
COX17 CPA2 CPB2 CPEB4 CPHXL2 CPM CPSF4 CREB5 CREBRF CREM CRLF2 CRPPA CRYBA1 CSDC2 CSF1 CSMD3 CSNK1G1 CSPG4 CSTF3 CTRL CTXN3 CTXND1 CUBN CXCL11 CXCL3
CXCL8 CYFIP2 CYGB CYLD CYP11B1 CYP3A5 CYP4F3 CYRIA CYSRT1 CYTH4 DCLK3 DCP1A DCP1B DCUN1D3 DDB2 DDIT3 DDX56 DENND4A DGKA DGKI DHRS3 DHX34 DIO2 DMRTA2 DMTF1
DNAH12 DNAH17 DNAH3 DNAI1 DNAI2 DNAI3 DNAI4 DNAJB5 DNAJB6 DNAJC12 DNAL4 DND1 DNM3 DOCK10 DOCK3 DQX1 DRAM1 DRC5 DRD2 DRD4 DSCAML1 DTX4 DUSP10 DUSP11 DUSP14
DUSP16 DUSP3 DUSP8 DUX4 DYNLT4 DYRK1A EBI3 EDA2R EDN2 EFCAB10 EGF EGFL7 EHF EI24 EIF2AK3 EIF5 ELAPOR1 ELOF1 ELOVL7 EML2 EMX1 ENAM ENC1 ENKUR ENOX1
ENOX2 ENSA EPHA2 EPHA8 EPN3 EPS8L2 ERCC6L2 ERLIN2 ERN1 ESRP1 ESYT2 ETS1 ETV4 ETV7 EYA1 F11R FA2H FAAP20 FAM151B FAM167B FAM169A FAM174B FAM178B FAM194C FAM50A
FAM53C FASN FAT1 FAXDC2 FBXL5 FBXO22 FBXO34 FBXO38 FBXO42 FBXO8 FBXW7 FCER1A FDXR FER1L6 FGD2 FGF13 FHL2 FLCN FLNC FLYWCH1 FMN1 FNDC3B FNIP1 FOSL1 FOSL2
FOXI3 FRMD5 FRMD6 FRMPD2 FSTL4 FYCO1 FYRD1 FZD5 GABARAPL1 GABARAPL2 GABBR2 GABPB2 GADD45A GAL3ST4 GALE GALNTL6 GALR2 GAREM1 GAS2L3 GAS6 GBA1 GBE1 GCC2 GCSAM GDAP1
GDF15 GDNF GDPD5 GKN1 GKN2 GLIS3 GLRB GLS2 GLYATL3 GMNN GNA15 GNAI1 GNG11 GNPDA1 GPC6 GPCPD1 GPHN GPNMB GPR108 GPR158 GPR3 GPR85 GPR87 GPRC5A GRHL3
GRIN2C GTPBP2 GULP1 GZF1 H3-3B HAL HAS3 HBP1 HCN4 HDAC9 HECW2 HEPACAM HES4 HES6 HGFAC HHAT HHATL HIC1 HIC2 HKDC1 HLA-A HLA-B HLA-DOB HLA-DRB3 HLF
HMCN2 HMGXB3 HMOX1 HPS1 HPSE2 HRAS HROB HS1BP3 HS6ST3 HSD17B7 HSD3B1 HSPA4L HSPA9 HSPB8 HSPBAP1 HTATIP2 HTR4 ICOSLG IDO2 IER5 IFRD1 IFT20 IGDCC4 IGF1R IGF2BP2
IGF2R IGFBP1 IGFL1 IGFL3 IGFN1 IKBIP IL10RA IL20 IL21R IL31RA IL32 IL33 IL4 IL6ST IL7R ING3 INHBE INKA2 INPP1 INPP5D IP6K3 IPCEF1 IQCJ-SCHIP1 IQCN IQGAP2
IQGAP3 IRAG2 IRF5 ISCU ISG20 ITGAM ITLN2 ITM2B ITPKC ITPR1 IVL IWS1 JAG1 JMJD1C JUN KALRN KAT2B KBTBD12 KCNB2 KCNG1 KCNH1 KCNH4 KCNH8 KCNJ12 KCNJ15
KCNMA1 KCNN1 KCNS1 KCNU1 KCTD4 KDM4C KDM4E KDM5C KDM6A KDM6B KIF5C KITLG KL KLF10 KLHL29 KLHL30 KLK15 KLK4 KLK9 KLLN KLRC2 KLRC3 KLRC4-KLRK1 KMO KPLCE
KPNA1 KRT71 KRT80 KRTAP10-6 KRTAP10-7 KRTAP19-1 KRTAP4-3 KRTAP5-1 KRTAP5-2 KRTAP5-4 KRTAP9-1 KSR1 LAMA2 LAMC3 LAMP2 LBX2 LCAT LCE1C LCE1D LCE1F LCE5A LETM2 LGALS7B LGR6 LHX3
LIF LIN7A LIPG LIPH LMOD2 LOXL4 LPAR1 LPXN LRATD1 LRP10 LRRC2 LRRC66 LRRC9 LRRN2 LRRTM2 LRWD1 LTA LUM LURAP1L LY6D LYRM1 LZTS1 LZTS3 MAB21L3 MAF
MAFF MAFG MAFK MAMDC2 MAMDC4 MAP1LC3A MAP1LC3B MAP1LC3B2 MAP2K3 MAP3K12 MAP4K4 MAP4K5 MAPK6 MAPK8IP1 MAPRE1 MAPRE3 MARCHF10 MARCHF5 MARK2 MB21D2 MBD6 MBIP MBNL2 MCAM MDM2
MDM4 MED12L MEP1A METAP2 METTL25B METTL27 MIB2 MICALL1 MICALL2 MINK1 MLXIPL MMP19 MORN1 MOXD1 MPG MPV17 MPZL3 MRPL33 MSANTD3 MSI2 MT1HL1 MTRF1L MUC19 MUC2 MUC4
MXD1 MXRA5 MYBPC3 MYCBPAP MYEF2 MYEOV MYH16 MYL10 MYL12A MYLIP MYO16 MYO5A MYOM2 MYPN MYRF NABP1 NACC2 NADSYN1 NANOGP8 NANOS1 NANOS3 NBPF6 NCAM1 NCOR2 NDUFAF6
NECTIN4 NEDD4 NEDD4L NEDD9 NEMP1 NEURL3 NEXN NFATC2 NFKB1 NFKB2 NFKBIB NFYC NGF NGFR NHLH2 NINJ1 NIPAL1 NIPAL4 NKD2 NLRP13 NLRP4 NLRX1 NOCT NOS1AP NOTCH1
NR1D1 NR1D2 NR5A1 NR6A1 NRBP1 NRG1 NRG2 NRP2 NTPCR NUDT19 NUP153 NUP58 OCIAD1 OGA OPCML OR1L8 OR1M1 OR52N2 OSER1 OSGIN1 OSTM1 OSTN OTOF OTOGL OTOP2
OTP P2RX4 P2RX7 P4HA2 P4HTM PABIR3 PADI1 PADI3 PALLD PANK2 PARD6G PATL2 PCBP3 PCID2 PCLO PCNP PCNX2 PCSK2 PDE2A PDE4C PDGFC PDZRN3 PEA15 PER2 PFKFB2
PFKFB4 PGF PHLDA3 PHYHD1 PI4K2A PIDD1 PIK3CG PIP4P1 PIP5K1A PKD1L1 PKMYT1 PLA1A PLA2G2A PLA2G2F PLA2G4C PLA2G4D PLA2G6 PLAAT1 PLAAT2 PLAT PLB1 PLCG2 PLCH2 PLCL2 PLEKHA7
PLEKHG1 PLEKHM1 PLIN4 PLK2 PLK3 PLPPR5 PLXNB1 PLXNB2 PMAIP1 PNKD PNLIPRP3 PNPO POLH POMZP3 POPDC2 POU2F2 PPARGC1A PPEF1 PPFIBP1 PPL PPM1D PPM1H PPP1R15A PPP1R1C PPP1R3F
PPP2CB PPP2R5B PPP4R3A PPTC7 PRAP1 PRCD PRDM1 PRDM4 PRICKLE2 PRKAB1 PRKD2 PRODH PRPF18 PRPF38B PRR20G PRR35 PSD2 PSG11 PSG4 PSG5 PSG8 PSG9 PSMD12 PSTPIP2 PTAFR
PTBP3 PTCHD4 PTGER4 PTGES PTK2 PTP4A1 PTPN21 PTPRB PTPRH PTPRR PTPRU PXT1 PYHIN1 RAB1A RAB21 RAB30 RAB32 RAB39B RAB44 RAB5A RAB7A RABGGTA RAD51C RAD52 RAD9B
RALGAPB RANBP3L RANGAP1 RAP2B RAPH1 RARA RASAL1 RASGRF1 RASSF3 RB1 RBFOX3 RBKS RBL1 RBM23 RBM38 RBM47 RBP3 RCAN1 RDH13 RELB REM2 REPS2 RETREG1 RETSAT REV3L
REXO2 RFPL4A RFPL4AL1 RFX3 RGPD4 RGS12 RGS20 RGS7 RGS8 RHOBTB2 RHOQ RIIAD1 RIMS4 RIOK3 RIPK2 RIPOR2 RNASE7 RNF10 RNF115 RNF19B RNF6 RNPEP ROS1 RPS27L RPS6KA1
RPS6KL1 RRM2B RRP12 RUNDC3B RUNX1 RYR1 S100A2 S100A3 SACK1C SACK1G SAMD12 SAMD4A SARS1 SAV1 SCAF1 SCAMP5 SCG2 SCGB1A1 SCHIP1 SCN2A SCN3B SCN4A SCRIB SCT SCYL3
SDC4 SDR42E1 SDSL SEC11C SEC14L2 SEC14L5 SELE SELENOP SELPLG SEMA3B SEMA3C SEPTIN12 SERPINA6 SERPINE1 SERPINE3 SERTAD2 SERTAD4 SESN1 SESN2 SFMBT2 SFSWAP SFTPA2 SGIP1 SH2D5 SH3GL3
SH3TC1 SIGLEC14 SIGLEC5 SIK3 SINHCAF SKI SLC11A1 SLC12A4 SLC12A7 SLC16A12 SLC16A6 SLC1A4 SLC25A21 SLC25A25 SLC25A45 SLC26A7 SLC2A12 SLC2A13 SLC2A14 SLC30A1 SLC35F1 SLC35G2 SLC38A1 SLC38A11 SLC38A7
SLC39A1 SLC3A2 SLC44A5 SLC52A1 SLC6A12 SLC6A4 SLC6A5 SLC7A11 SLC7A8 SLC8A1 SLC9A1 SLC9A8 SLTM SLU7 SMAD3 SMTN SNAPC1 SOCS4 SOFU1 SORBS1 SORBS2 SORCS2 SORCS3 SOX2 SPAG1
SPAG9 SPATA18 SPATA22 SPDYE18 SPG11 SPMIP9 SPTBN5 SQSTM1 SRGAP2 SRPX2 SRSF8 SSTR5 SSUH2 ST6GALNAC2 STAB1 STAMBPL1 STK17A STMN4 STOX2 STX3 SUN2 SUPT7L SUSD6 SVIL SWAP70
SYNC SYNGAP1 SYNGR3 SYP SYS1 SYSRN SYT1 SYT12 SYT8 SYTL1 TAB2 TAB3 TAC3 TAF13 TAF1A TAF1D TAF3 TAFA2 TAGLN2 TANC1 TAPT1 TBC1D22B TBC1D9 TBCEL TBK1
TBR1 TBX4 TCEAL7 TCTA TDO2 TEAD3 TENM2 TEP1 TES TEX29 TFE3 TFEC TG TGFA TGFB2 TGFBI TGM4 THBS1 THBS2 THSD1 THSD4 THUMPD2 TIAM2 TIGAR TJAP1
TLK2 TLR3 TLR5 TM7SF3 TMEM131 TMEM138 TMEM185B TMEM217 TMEM238L TMEM40 TMEM63B TMEM68 TMPRSS11F TMTC1 TNFAIP1 TNFAIP3 TNFAIP8 TNFRSF10A TNFRSF10B TNFRSF10C TNFRSF12A TNFRSF14 TNFRSF9 TNFSF8 TNFSF9
TNIP2 TNR TOP1 TOR1AIP2 TOX4 TP53I3 TP53INP1 TPX2 TRAF3IP2 TRAF4 TRANK1 TREML1 TRIAP1 TRIM22 TRIM26 TRIM29 TRIM55 TRIML2 TRIO TRPM6 TRPV3 TRPV4 TRPV5 TRUB1 TSC22D2
TSGA10 TSPAN1 TSPAN33 TTC12 TTC21A TTYH3 TUB TUT7 TYRP1 TYW5 UACA UBASH3A UBASH3B UBE2D3 UBE2H UBE3B UBQLNL UBTD1 UBXN11 UCN2 UGT2B7 UNC13A UNC13C UNC5C UNK
UPP1 URB1 USP15 USP36 USP48 UTY VAMP7 VCAN VPS13C VWCE VXN WDFY4 WDR43 WHRN WNT1 WWP1 XPC XPO6 XXYLT1 YBX3 YTHDF3 ZBTB10 ZBTB21 ZBTB38 ZBTB7B
ZC3H7A ZDHHC5 ZFPM1 ZFYVE1 ZMAT3 ZMYM5 ZNF165 ZNF274 ZNF337 ZNF365 ZNF383 ZNF385A ZNF395 ZNF44 ZNF441 ZNF442 ZNF451 ZNF469 ZNF488 ZNF554 ZNF561 ZNF654 ZNF655 ZNF697 ZNF79
ZP4 ZSCAN4 ZYX

Down-regulated or lower (987):
AAAS, AAMP, AASS, ABAT, ABI2, ABRAXAS1, ACAA2, ACLY, ACOD1, ACSS2, ADAMTSL2, ADCY7, ADD1, ADGRA2, ADGRB3, ADGRG2, ADGRL1, ADH5, ADISSP, AFAP1L2, AFMID, AGGF1, AGL, AGO1, AHCY,
AK2, AK5, AKAP1, AKR1C1, AKR1C2, ALAD, ALDH2, ALDH5A1, ALDH6A1, ALDH9A1, ALDOC, ALKBH5, ALKBH7, AMACR, AMOT, ANAPC5, ANGEL2, ANKMY2, ANP32A, ANP32E, ANXA11, ANXA6, APBA2, APEX1, APOC1,
APPL1, ARB2A, ARHGAP28, ARHGAP32, ARHGEF40, ARHGEF9, ARID1B, ARL2BP, ARSD, ARX, ASB13, ASB9, ASMTL, ASPH, ASTE1, ATIC, ATP11A, ATP11C, ATP1A4, ATP2A3, ATP2C1, ATP5F1A, ATP5F1C, ATP8B1, ATXN7L3B,
B4GALT5, B4GAT1, BACE2, BARD1, BCAM, BCAT2, BCL7C, BCL9, BCOR, BCORL1, BDH1, BEND3, BEND5, BLOC1S5, BMF, BMP6, BMPR1A, BMPR2, BNIP3L, BRAT1, BRD3, BRIP1, BRWD1, BTBD2, BTN3A3,
C14orf132, C1orf21, C1orf216, C1QL1, C1QL4, C4orf46, C8orf88, CA14, CADM4, CADPS2, CALU, CAMKK1, CAMKK2, CAMLG, CAND1, CAND2, CAPRIN1, CARD11, CARHSP1, CASKIN2, CASP2, CBR1, CBX3, CBX4, CCDC6,
CCND1, CCT6A, CD109, CD248, CD4, CD46, CD99, CDC40, CDC6, CDCA7, CDH15, CDH2, CDK13, CDK2, CDK5R1, CDKN1B, CDON, CDT1, CEACAM6, CENPH, CERK, CETN2, CGNL1, CGREF1, CHAF1B,
CHD3, CHD4, CHD8, CHEK1, CIRBP, CIZ1, CLNS1A, CLVS2, CNOT10, CNPPD1, CNTLN, CNTN4, COASY, COCH, COL1A2, COL2A1, COL9A3, COLEC12, COMMD6, COMMD7, COPG2, COQ10A, CORO2A, CPNE3, CPSF3,
CPSF6, CPVL, CREB3L4, CRTAP, CRYZ, CSNK2A2, CSPG5, CTDSP1, CTDSP2, CTDSPL, CTPS2, CTSF, CTSK, CUL4A, CUL4B, CUL7, CYBRD1, CYP1B1, CYP26B1, CYP2J2, CYP51A1, DAB2IP, DAG1, DAPK1, DBH,
DBI, DBN1, DCAF7, DCHS1, DCUN1D4, DDAH1, DDHD2, DEK, DENND10, DENND11, DEPDC5, DHCR24, DHX15, DHX40, DIPK1B, DISC1, DLX1, DMXL2, DNAJC10, DNAJC22, DNAJC5, DNAJC9, DNMT1, DNMT3A, DOCK1,
DOP1B, DPT, DPY19L1, DPY19L3, DPY19L4, DPYSL5, DROSHA, DSPP, DTL, DTNB, DUT, DYNC2I1, DYNC2LI1, E2F8, ECH1, ECI2, ECRG4, EEF1A1, EEF1B2, EEF1E1, EEF1G, EFNA3, EFNA4, EFNB3, EFS,
EHBP1, EHHADH, EHMT2, EID1, EIF1AX, EIF2A, EIF2AK1, EIF3E, EIF3L, EIF4A1, EIF4B, ELF2, ELOVL6, ELP2, EML4, EMP2, ENG, ENPEP, EPB41L1, EPHB4, EPHX2, EPRS1, EPS15, ERBB2, ERCC2,
ERG28, ERGIC1, ERVH48-1, ESD, ESRRB, EXD2, EXOC4, EXTL2, F2RL2, FADS2, FAM117A, FAM117B, FAM161A, FAM163B, FAM171A2, FAM234B, FAM8A1, FASN, FBL, FBLN1, FBN3, FBXO17, FBXO21, FBXO25, FBXO3,
FCGRT, FDFT1, FDPS, FEN1, FGD1, FGD6, FIBP, FIGNL1, FKBP7, FKBP8, FKBP9, FMNL3, FMOD, FNBP1L, FNDC3A, FOXJ2, FREM1, FRZB, FSCN1, FYTTD1, FZD7, GALNT9, GAPDH, GAS1, GCDH,
GCSH, GDI2, GEMIN4, GEMIN5, GET1, GHDC, GKAP1, GLB1, GLB1L2, GLCCI1, GLG1, GLO1, GLT8D2, GM2A, GMCL1, GNL3, GNPDA1, GNPNAT1, GOLM2, GPD2, GPER1, GPR153, GSTM1, GSTM2, GTF2I,
GTF3C2, GUSB, GVQW3, GYG2, H3-3B, H4C15, H6PD, HACD3, HADHA, HAUS1, HAUS4, HDAC2, HDDC2, HDLBP, HFM1, HIBADH, HIPK2, HLCS, HMGB1, HMGCR, HMGCS1, HMGN3, HMGN4, HNRNPA1, HNRNPD,
HNRNPR, HNRNPU, HNRNPUL1, HOMER2, HOXB13, HOXB3, HOXD13, HPGD, HS2ST1, HSF2, HSP90AB1, HSPG2, HTATSF1, IAH1, IARS2, IBTK, IDH1, IDH2, IDI1, IFT27, IFT52, IGF2BP3, IGFBP2, IL11RA, IL17RD,
IL20RA, IMPDH2, INKA1, IPO5, IQSEC2, ISLR, ITM2C, IVNS1ABP, JAK1, JDP2, JKAMP, KANK2, KAZALD1, KCNH8, KCTD2, KDELR1, KDELR2, KDM1A, KHDRBS1, KIAA1143, KIAA1549, KIF16B, KIF1B, KIF26A, KIF3A,
KIT, KIZ, KLF12, KLF13, KLHL42, KPNB1, L3MBTL3, LANCL1, LASP1, LDHB, LDHD, LGI2, LGR5, LIFR, LINGO1, LIX1L, LLGL1, LMO2, LMO3, LNPEP, LNPK, LOC102724560, LONRF1, LPAR4, LPGAT1,
LRATD2, LRBA, LRIG1, LRP5, LRRC42, LTA4H, LTBP4, LZTS2, MACIR, MACROD1, MACROH2A2, MAGEB2, MAGED1, MAGED2, MAGED4, MAML3, MAMSTR, MAN2A1, MANSC1, MAOA, MARVELD1, MATN2, MAZ, MBLAC2, MBOAT1,
MCM3, MCM3AP, MCM4, MCM5, MCM6, MCM7, MCMBP, MED23, MEIS2, METAP1, METAP2, MEX3A, MFAP4, MFN1, MGAT4A, MGST1, MGST3, MINDY1, MLC1, MLLT10, MLLT3, MMACHC, MMP11, MMP15, MORF4L1,
MPST, MPZL1, MRC2, MRPL3, MRPL30, MRPL57, MRPS27, MRPS34, MRPS35, MSH2, MSH6, MSMO1, MTA3, MTHFD1, MTMR4, MTSS2, MTURN, MUSK, MVD, MXD4, MYB, MYOZ3, NAALAD2, NACA, NAE1,
NAP1L1, NASP, NCKAP1L, NCOA2, NCOA3, NDRG2, NDRG3, NDUFB10, NEO1, NFIB, NFIX, NFYA, NIPSNAP1, NIPSNAP2, NIPSNAP3B, NKX2-2, NME2, NME4, NOA1, NOB1, NOL4L, NONO, NOTCH3, NPM1, NPPC,
NPR2, NPY1R, NR2F2, NRDC, NREP, NSDHL, NT5DC2, NUDT12, NUDT16, NUDT21, NUMA1, NUP50, NUP54, NUP85, NUP93, NXPH2, NYAP1, OBSCN, OBSL1, OLFM2, OPN3, ORMDL1, OTUB2, OTX1, PAFAH1B3,
PAICS, PAIP2B, PALM3, PAPPA, PAPSS1, PAPSS2, PAQR8, PARP1, PATZ1, PAX9, PAXIP1, PBXIP1, PCDH10, PCDH20, PCDHB16, PCOLCE, PCYT2, PDE1B, PDE3A, PDIK1L, PDS5B, PEBP1, PFDN5, PFKM, PGM3,
PGRMC1, PGRMC2, PHB1, PHF10, PHF13, PHF23, PHGDH, PHKA2, PHLDB1, PHTF1, PIAS3, PIGS, PIK3R1, PJA1, PLCB2, PLCB3, PLCD4, PLCG1, PLCXD1, PLEK2, PLEKHA2, PLEKHB1, PLEKHG2, PLEKHG4B, PLIN5,
PLOD1, PNMA8A, POFUT1, POGLUT3, POLD1, POLD2, POLD3, POLR1A, POLR1E, POLR2B, POLR2G, POLRMT, POMGNT2, POU4F2, PPA2, PPFIA4, PPIA, PPIP5K2, PPP1CC, PPP1R3G, PRAME, PRDX2, PRDX3, PRDX4, PRIM1,
PRKACB, PRKAR2B, PRKD3, PRND, PROKR1, PRPF38B, PRPF6, PRPF8, PRPH2, PRR3, PRR36, PRRC1, PRSS35, PRTFDC1, PRUNE1, PRX, PSIP1, PTCH1, PTDSS1, PTGFRN, PTK7, PTMA, PTPRS, PUS7L, PXDN,
PYGO2, QARS1, QPRT, RAB4A, RAB5B, RACK1, RAN, RANBP1, RASD2, RASL10B, RBAK-RBAKDN, RBBP4, RBBP9, RBFA, RBFOX2, RBM11, RBM43, RBMX, RBP7, RCAN2, RCAN3, RCN3, RCOR3, REEP1, RFC4,
RFTN2, RGS10, RIOX2, RIPK4, RNASE1, RNASEH2B, RNF144A, RNF168, RNF2, RPL10A, RPL13A, RPL15, RPL17-C18orf32, RPL19, RPL22, RPL23, RPL23A, RPL27A, RPL29, RPL3, RPL39, RPL4, RPL41, RPL5, RPL6,
RPL7, RPL7A, RPLP0, RPS11, RPS2, RPS23, RPS24, RPS25, RPS3A, RPS4X, RPS4Y1, RPS6, RPS6KA2, RPS8, RPSA, RREB1, RRM1, RSBN1, RTN3, RTN4RL1, RUNX1T1, RWDD2A, S1PR5, SALL1, SALL2,
SAP30L, SARDH, SC5D, SCARA3, SCARB1, SCCPDH, SCD, SCD5, SCGB1D1, SCRN2, SCX, SEC14L1, SEC23A, SEC24D, SEC63, SEH1L, SELENBP1, SELENON, SELENOP, SEMA3F, SEMA4G, SEPTIN10, SEPTIN2, SEPTIN7, SERPINF1,
SET, SETBP1, SETD1B, SF3B3, SFXN1, SH3BGRL, SH3D19, SIN3A, SLBP, SLC1A1, SLC25A15, SLC25A23, SLC25A3, SLC25A42, SLC29A4, SLC2A4RG, SLC41A3, SLC5A6, SLC66A3, SLC9A7, SLITRK3, SLITRK5, SLPI, SMARCA4, SMARCAL1,
SMARCC2, SMARCD1, SMARCD2, SMARCD3, SMARCE1, SMC3, SMIM44, SMOX, SMYD2, SNAPC2, SNTG1, SNX4, SNX6, SOAT2, SOBP, SOCS2, SOCS6, SORBS3, SOX12, SPAST, SPATA20, SPATS2, SPHKAP, SPICE1, SPOUT1,
SPPL2A, SQLE, SREBF2, SRP72, SRR, SRSF2, SSR2, SSR3, SSRP1, SSX2IP, ST6GALNAC6, STAC2, STARD7, STMN1, STON1, STRBP, STT3B, STX10, STX7, STXBP6, STYX, SULT1A1, SUMO1, SUMO2, SUPT16H,
SV2A, SWT1, SYCP2, SYNGR1, SYNPR, TAB1, TADA1, TAF9B, TARBP1, TARS3, TATDN2, TBC1D16, TBCD, TBX5, TBXAS1, TCAF1, TCF7L1, TCTN3, TDRKH, TEAD2, TEKT2, TFDP1, TGFBR3, THAP11, THAP12,
THRA, THY1, THYN1, TIAM1, TIMP2, TIPARP, TKT, TLE6, TMEM100, TMEM106B, TMEM119, TMEM123, TMEM131L, TMEM178B, TMEM18, TMEM237, TMEM37, TMEM50B, TMEM9, TMEM97, TMEM98, TMPO, TNN, TNS2, TOB2,
TOMM20, TOMM70, TOP1MT, TOP2B, TPI1, TPT1, TRAP1, TRIM13, TRIM2, TRIM28, TRIM4, TRIM45, TRIM6-TRIM34, TRIM68, TSLIG3A, TSLIG3B, TSPAN13, TSPAN14, TSPAN3, TSPYL5, TTC3, TTC38, TTLL10, TTLL12, TUBA1B,
TUBB, TUBB4A, TUBGCP3, TWF1, TXNDC5, TXNRD1, TXNRD3, UBA2, UBE2E3, UBE4B, UBL4A, UBL7, UBR7, UBTF, UGT3A2, UHRF1, UNG, URI1, USP1, USP22, USP30, VAV1, VDAC1, VGLL3, VKORC1,
VKORC1L1, VMA22, VPS26B, VPS54, WASF1, WASF3, WDCP, WDR76, WNT3, XPNPEP2, XPO7, XRCC5, XRCC6, XYLT2, YWHAQ, ZBED1, ZBTB14, ZC3H13, ZCCHC24, ZDHHC20, ZFYVE9, ZMYM2, ZMYM3, ZMYND11, ZNF141,
ZNF22, ZNF25, ZNF287, ZNF395, ZNF510, ZNF512B, ZNF629, ZNF639, ZNF704, ZNF74, ZNF740, ZNF83
